NLK knockdown 96h A375
Homo sapiens, Enrichr library L1000 Kinase and GPCR Perturbations

Set type: genes differentially expressed after knockdown, knockout, mutation or overexpression of the named gene
Resource: https://clue.io/

Up-regulated or higher (300):
CDK5R1, MBD1, SUPT20H, ZNF286A, ULK4, DDR1-DT, TOMM70, XDH, NRG2, IFNA10, ATXN3L, QTMAN, MTNR1A, SETDB1, PTPN1, COX10, KRT33B, SENP3, CAB39L, RALA, MC5R, DHRS12, RPL5, USO1, MS4A4A,
TLX2, ADO, PWAR5, ZNF391, RPS3, RPS10, HIF1AN, RRN3P1, ZNF3, MIR600HG, GOLGA8G, NEMF, MNX1, DDIT4, SMAD4, KDM4A, ST7L, CEP41, FOXH1, TIMM8A, KIFAP3, SLIT3, VAX2, SLC25A30, MAGEC3,
NIPAL2, RBMXL2, PCDHGA3, HSD17B4, RRH, TFG, ACRV1, SYN3, GML, GOLGA6A, HEMK1, URB1, KLHL18, MINDY2, ZNF654, BTNL2, RPL3, LIPE, DHX16, ACTR1A, ZBTB33, RNF146, HOXD3, IVNS1ABP, ARIH2,
ST8SIA2, SLITRK2, IFNA21, MAPK7, TRIM48, UTP14C, LOC284244, HES2, GRM5, PTPN21, GLRA2, ADAM18, GP6, TRHR, MYEF2, CTAGE11P, ATP6V0A2, FBXL2, GMPPB, ETV1, FBXO38, BTN2A2, PDAP1, CRKL, ALOXE3,
USP46, ADCY10, ATF7, IRS4, IL22, MDH2, PRPS1L1, FRMD4B, NACA, MCPH1, MAP4K5, FAU, NRBF2, ZBTB1, ITSN1, MPST, RPL15, PDCD1LG2, LHCGR, HAX1, PAX8, EIF2AK1, ZNF343, SGCD, MBL1P,
P2RX2, HIC1, NPY6RP, LINC00115, ADAM22, ACTR8, EDRF1, IFNA4, SIRT2, CHST3, LZTS1, SLC14A2, BCAN, DPY19L2P2, ROS1, IL5, ZNF669, SH3BP5, B3GALT5, IL4, SUCLA2, CYTH3, LINC03124, FBXW11, VPS26C,
SEMA4G, CMA1, SORCS3, NRP2, SOX3, EXTL1, ADAM5, FLJ42627, TREX2, FZD8, GPR85, STYXL1, ADPRH, RXRB, MBD2, GAS8-AS1, RBM26, SACK1E, ANKRD7, PPP2R5B, ZBTB6, TMEM50A, MPHOSPH8, TPT1, RBM5,
KCNIP2, ADAM30, PTGS2, ARL4C, TOX4, KLRA1P, ETFDH, FAM149B1, LOC100272228, PHTF2, COQ8B, PARP11, UNC5C, ZNF549, CD209, MFN1, MYCBP, COL19A1, OLIG2, MYT1, KCNH4, UBQLN3, AKIRIN2-AS1, VPS41, CAMK1G,
MED4, GSN-AS1, TNP2, UBE2D1, SCN7A, HOOK2, RGS11, KCNK2, CFAP44, MAGEC2, EDC3, ESRRA, DDX4, RPS2, TCL6, ZBTB7C, RPS24, BMP10, RPS20, TMOD2, LY6G6E, TMLHE, PTPN12, AKT2, GJC1,
IL17A, RPAP1, ETV3, SOS2, TNPO2, HIF1A, PRKN, OTC, OR7A17, POLR3D, TCP10L3, EXOC7, PCDHGC3, PFKFB2, LAPTM4A, HNF4G, MMP16, CHAT, FOLR2, HCRTR1, RPS23, HSD17B10, TEX41, SAP18, BLZF1,
DISC1, USP34, POLR1F, MAP3K13, MCF2, LDHAL6B, TUBGCP4, PIK3C3, KRTAP1-1, KLHL20, RPL10, AP3B1, ZSWIM8, BPY2, KPNA6, PNPLA2, CDK13, TP63, KRT34, VPS53, COL4A4, ADTRP, CROCCP3, ACSBG2, OSBPL7,
TTLL3, DCAF6, CYLC1, SLCO5A1, CCR8, MAT1A, CLASP2, EIF3F, LILRB5, UBE3A, TRIM62, HS3ST3B1, RPP14, NKAIN1, COL8A1, CTLA4, RAB7A, ZMYM5, UMPS, IGHV5-78, CD80, TNKS, TCAF1, GOSR2, MAMLD1

Down-regulated or lower (300):
HEXA-AS1, SLC6A7, KCNE1, PROP1, SSTR5, TIMELESS, ICOSLG, CNTNAP3B, PDCD2, KIF25-AS1, QPCTL, DPH2, H2AP, MMP24, ONECUT1, TMEM62, DDX43, TCP10L, CHRM4, GALE, CFAP46, CHRNA6, LOC100130331, SIRT5, CRYBG2,
TBX6, JAK3, ZNF335, USH2A, SCN8A, KIR2DS4, DKFZP434A062, TTLL5, CDC20, GRIK1, PCDHB1, OPRM1, TRPC7, BAZ2A, SCARF1, SPACA1, CEP250, PAOX, PKDREJ, RREB1, SPATA31C2, PPP4R2, BIRC5, GMEB1, OR2J3,
PDX1, PCMT1, NPY2R, PRKAA2, NEU2, RFPL1S, IQSEC2, KLHL1, KLHL35, TBC1D10B, HGC6.3, CYP2A7P1, KCNIP1, ADAM3A, CCDC177, OR7A10, ZIC4, AMELY, LETM1, LOC730227, MOGAT2, H2BC15, LSM14A, RBP3, HECW1,
HTR1D, ADGB, GNGT1, GTPBP8, ANO2, TRMU, RGSL1, CAPN10, DBP, ADRA1D, KCNC4, SLC66A3, OSGIN2, DCTD, ZNF771, LOC440792, SNAPC5, ATF1, KCNV1, CCT8L2, TUB, MTOR, HTR4, LRRN2, MYO7B,
OR10C1, PPM1G, KIF22, LOC100288594, KCNC2, FOXP3, CA5B, GPR31, LILRA1, SLC22A6, PVT1, RGS7, USP2, CPLANE2, FAAP24, ACOXL, MIP, XYLB, SLC34A1, AGFG1, MAU2, DCAF15, WNT8B, BUB1, GRIN2B,
GPR50, RNF17, CACNG5, GAK, HFE, LAMB4, MAG, FBXW10B, ELP6, KDM5C, WRNIP1, MYBPC3, DLGAP4, LOC729164, GNAT1, ZP2, MASP1, GPR107, IGH, RAE1, PART1, S100A5, TRPM3, MED18, HNRNPH1,
NKX6-1, LOC100134713, REPS1, INSRR, PBOV1, H2BC3, TTC21B, NUP93, HCN4, HNF4A, MAGI2, PREX2, C1orf50, CELSR3, DSCR4, BCL2L10, KIR2DS3, H4C4, TERF2IP, CRYAA, MED27, RBFA, CBFA2T2, H2AC4, CAMK2G,
PRAMEF10, CDK5R2, NCAPH2, MCF2L-AS1, PRKACG, RRP1B, KCNH6, FEZF2, WNT3, NDUFAF5, H4C2, PCDHA2, GMEB2, C17orf75, SPIN2A, FLJ13224, VWA7, LOC79999, TBX1, PSPN, H4C1, PSMD5, PHEX, TOP3A, SLC9A2,
LIN7B, SUZ12, RAB40A, TNXB, EXOSC1, R3HDM1, PITX3, KCNJ14, ZSWIM1, FAM76A, FLT3LG, TRBV10-2, RPS27, OR7E24, LMAN1L, PSMB1, FSTL4, FOXE1, CRACDL, GRIP2, RPL7A, PRPF31, GLI2, TBL1Y, OCLM,
RPL9, CNGB1, APOF, IL1A, C22orf31, KCNA10, RGS12, PSG11, ADAMTS8, ADRA2B, NT5M, FGF8, MYL9, SPI1, NR2E1, CNTRL, CNGA3, C3orf36, EPCIP, MRE11, CCDC40, TRGV5, POFUT1, SEMA3D, HOXD12,
NRL, ZNF688, C5AR2, LY6G5C, RPS4X, CCHCR1, VPS37A, NMUR1, MYH13, GRM2, SLC5A2, TMEM109, RS1, KRT3, XPA, ZNF613, RPLP0, CLCN7, LOC100287483, NAT8B, GLP2R, STX17, RDH8, TGOLN2, KIR2DS1,
FANCA, CCDC134, FETUB, SPATA1, CRYGA, ZNF556, CNNM3, C13ORF41, TULP2, RGS10, SBSPON, MPIG6B, RRP1, NPTXR, MED25, PSMD4, SLC1A7, PPP2R5A, SIGLEC7, CCDC30, RPL32, POU3F4, RPP25, KLK15, NR2E3
